Organism: Homo sapiens
Source: Harmonizome dataset Tahoe Therapeutics Tahoe 100M Perturbation Atlas
Set type: drug perturbation
Association: gene-drug perturbation associations by differential expression of gene following drug perturbation
Measurement: gene expression by RNA-seq

Increased expression (100):
GAPDH, SMAD3, TPT1, MYH9, APP, PABPC1, IGF2BP2, HIVEP2, HNRNPA2B1, EEF2, GOLGA4, SPTAN1, WWC1, CTNNB1, ECT2, SQSTM1, FHIP1A, TXNRD1, ZNF292, RPL26, HELZ, GOLGB1, RPL13A, RPS8, FNDC3B,
PPP1R15A, FLNB, ABTB2, ANXA2, HSPA8, USP9X, ARIH1, RPL23, RPS12, ANKRD10, TNFRSF10B, RPS3, SNX9, MPRIP, NRIP1, LAMB3, ITPR3, RUNX1, EEF1A1, WAC, CYSTM1, DYRK1A, RYBP, RPL35A, SPAG9,
ANXA1, SPTBN1, NEDD4L, SIK3, P4HB, KDM6A, ANKRD11, EMP1, ZFAND3, CTBP2, CALR, KDM3A, FLNA, ANKRD33B, EEF1G, RACK1, HNRNPA1, MKLN1, DDX3X, POLR2A, KDM3B, AFDN, MACF1, RPL5, JMJD1C,
NUFIP2, SHB, BHLHE40, PUM1, ACTN4, PTK2, IRF1, CRIM1, EIF1, NCKAP1, TNIP1, AP3S1, TPD52, ORC4, RPS2, MLF1, NCEH1, SGMS2, SLMAP, DDIT4, DYNC1H1, GBE1, TUSC3, CAMTA1, SEC31A

Decreased expression (100):
- RHEX (regulator of hemoglobinization and erythroid cell expansion)
- TMSB10 (thymosin beta 10)
- BICD1 (BICD cargo adaptor 1)
- HMGA2 (high mobility group AT-hook 2)
- IGFBP3 (insulin like growth factor binding protein 3)
- IMMP2L (inner mitochondrial membrane peptidase subunit 2)
- RAD51B (RAD51 paralog B)
- UACA (uveal autoantigen with coiled-coil domains and ankyrin repeats)
- FHIT (fragile histidine triad diadenosine triphosphatase)
- RBMS3 (RNA binding motif single stranded interacting protein 3)
- PHLDB2 (pleckstrin homology like domain family B member 2)
- DLC1 (DLC1 Rho GTPase activating protein)
- TPM4 (tropomyosin 4)
- BRIP1 (BRCA1 interacting DNA helicase 1)
- DSCAML1 (DS cell adhesion molecule like 1)
- ATG7 (autophagy related 7)
- SRGAP1 (SLIT-ROBO Rho GTPase activating protein 1)
- PTMA (prothymosin alpha)
- ITGB1 (integrin subunit beta 1)
- FTL (ferritin light chain)
- ZBTB20 (zinc finger and BTB domain containing 20)
- PCED1B (PC-esterase domain containing 1B)
- ASPH (aspartate beta-hydroxylase)
- DIAPH3 (diaphanous related formin 3)
- PSD3 (pleckstrin and Sec7 domain containing 3)
- AHNAK (AHNAK nucleoprotein)
- ARHGAP29 (Rho GTPase activating protein 29)
- OXR1 (oxidation resistance 1)
- VCL (vinculin)
- MAML2 (mastermind like transcriptional coactivator 2)
- SH3TC2 (SH3 domain and tetratricopeptide repeats 2)
- NAALADL2 (N-acetylated alpha-linked acidic dipeptidase like 2)
- HSP90AA1 (heat shock protein 90 alpha family class A member 1)
- VCAN (versican)
- PRELID2 (PRELI domain containing 2)
- PKM (pyruvate kinase M1/2)
- NUCKS1 (nuclear casein kinase and cyclin dependent kinase substrate 1)
- APOLD1 (apolipoprotein L domain containing 1)
- CBX3 (chromobox 3)
- ADAMTS9 (ADAM metallopeptidase with thrombospondin type 1 motif 9)
- GLIS3 (GLIS family zinc finger 3)
- TBC1D5 (TBC1 domain family member 5)
- TOP2A (DNA topoisomerase II alpha)
- LIMCH1 (LIM and calponin homology domains 1)
- NDUFAF2 (NADH:ubiquinone oxidoreductase complex assembly factor 2)
- CD44 (CD44 molecule (IN blood group))
- TBC1D8 (TBC1 domain family member 8)
- ATRX (ATRX chromatin remodeler)
- EFCAB13 (EF-hand calcium binding domain 13)
- THSD4 (thrombospondin type 1 domain containing 4)
- RBM25 (RNA binding motif protein 25)
- AKAP12 (A-kinase anchoring protein 12)
- S100A6 (S100 calcium binding protein A6)
- AIG1 (androgen induced 1)
- UGT2B7 (UDP glucuronosyltransferase family 2 member B7)
- LUC7L3 (LUC7 like 3 pre-mRNA splicing factor)
- F3 (coagulation factor III, tissue factor)
- HELLS (helicase, lymphoid specific)
- DCBLD2 (discoidin, CUB and LCCL domain containing 2)
- SHANK2 (SH3 and multiple ankyrin repeat domains 2)
- ITGA6 (integrin subunit alpha 6)
- TUBA1B (tubulin alpha 1b)
- NSRP1 (nuclear speckle splicing regulatory protein 1)
- MTAP (methylthioadenosine phosphorylase)
- BPTF (bromodomain PHD finger transcription factor)
- CAPN2 (calpain 2)
- CCND1 (cyclin D1)
- GPR39 (G protein-coupled receptor 39)
- H1-0 (H1.0 linker histone)
- SVIL (supervillin)
- THOC2 (THO complex subunit 2)
- UBE2D2 (ubiquitin conjugating enzyme E2 D2)
- SUMF1 (sulfatase modifying factor 1)
- ABLIM1 (actin binding LIM protein 1)
- EHBP1 (EH domain binding protein 1)
- HMGB1 (high mobility group box 1)
- CALD1 (caldesmon 1)
- ZRANB3 (zinc finger RANBP2-type containing 3)
- DDX17 (DEAD-box helicase 17)
- HDAC9 (histone deacetylase 9)
- SEPTIN10 (septin 10)
- IRAK1 (interleukin 1 receptor associated kinase 1)
- CALM1 (calmodulin 1)
- INPP4B (inositol polyphosphate-4-phosphatase type II B)
- SLC35F3 (solute carrier family 35 member F3)
- DEK (DEK proto-oncogene)
- CBX5 (chromobox 5)
- BRCA1 (BRCA1 DNA repair associated)
- RPLP1 (ribosomal protein lateral stalk subunit P1)
- PRH1 (proline rich protein HaeIII subfamily 1)
- AP1S3 (adaptor related protein complex 1 subunit sigma 3)
- STAU2 (staufen double-stranded RNA binding protein 2)
- PRSS23 (serine protease 23)
- TASOR (transcription activation suppressor)
- SMARCC1 (SWI/SNF related BAF chromatin remodeling complex subunit C1)
- CACNA2D3 (calcium voltage-gated channel auxiliary subunit alpha2delta 3)
- BZW1 (basic leucine zipper and W2 domains 1)
- WASF2 (WASP family member 2)
- ARL4C (ARF like GTPase 4C)
- ZMYND8 (zinc finger MYND-type containing 8)

Set: Lapatinib ditosylate_HEC-1-A
Lapatinib ditosylate perturbation in HEC-1-A cell line (Tahoe Therapeutics)
